STK25 knockdown 96h HCC515
Homo sapiens, Enrichr library L1000 Kinase and GPCR Perturbations

Set type: genes differentially expressed after knockdown, knockout, mutation or overexpression of the named gene
Resource: https://clue.io/

Up-regulated or higher (300):
LOC100508797 TREH PRRC1 LOC284244 KLHL28 ZBTB3 C14orf93 SOX2 RAB5B HIC1 RAB28 PNPLA3 PRRG4 COL14A1 ZNF484 TEAD3 OR3A2 GDF11 ZNF264 KRT19P2 FOXL2 FKRP ZCCHC4 LTB4R HHAT
SCT UBFD1 CARF ONECUT1 HNRNPA0 ZFHX2 NAALADL1 PTPRS HRH2 NFKBIL1 TNFRSF13B SOS2 AGFG2 GSTT2 SCRN3 HES2 PRDM14 FOXP3 PSG1 TRGV5 EGLN2 PLA2G5 RNF208 PLEKHA2 IRGQ
ATRN SMUG1 SLC35F2 GORASP1 PPP2R5A ZNF79 FDFT1 GPR107 FUZ LNPEP MAFB TMED7 FDPS IKZF4 ATF6 KIF1C GLRA1 MYEF2 TAOK2 COMMD9 MYH14 TLE6 DYRK1B SLC22A6 A4GALT
SLC12A3 B3GALT4 SMARCA4 CDK13 PCDH1 VPS13B DDR1 DHRS7 CASP2 RC3H2 LFNG SIRT3 PLAGL2 CCR8 QSER1 ACOT11 UEVLD ADCK2 ERG28 CCDC106 KHNYN IGLV6-57 PRDM8 IL13 PPARA
DNASE2B TBC1D22B TM9SF4 FUT7 DALRD3 PRKAA2 IQCE AMN CORO2A TRPM3 ALKBH4 KLHL20 CPLANE1 SLC6A9 WDR83OS NTN3 NR6A1 SMPD1 ZNF221 CELSR2 GH2 GABARAPL3 LY6G6E PHF2 STAT2
SNX13 DRD4 FABP2 AVPR2 IL3 ZBTB43 AKT2 ZNF286A MYL6 CCR4 TECPR2 FAM168A HYAL4 ZNF3 SCAND2P PRPH2 TLL2 EIF4EBP2 PRCP PGK2 OSER1 GNL3LP1 DRICH1 CEBPD NECTIN1
CACFD1 OPA3 PIK3C3 TCL6 KCNK15 PRDM2 ACOX1 MAPKBP1 ZNF613 NFS1 CLN3 SCN7A SOX15 HSF2BP DPF3 PLAAT2 ATP6V0A2 PHKG2 ARL4D PPP1R3D DVL3 SLC25A42 PPP1R10 FGF8 SERINC3
IKZF2 MTNAP1 TMEM212 VGLL3 SDK2 ATF7 NKX6-1 RORB CEP162 SMR3A ZFP37 IFT27 CSF2 TSKS MBD2 CLBA1 CHRNB1 OR5I1 ZBTB7A ACSBG2 PAK1 SAA3P TRIM3 FBXW2 ZNF688
DDX4 VSX1 ACVR1B ZKSCAN3 CLCA2 PSMB2 RDH8 MOCS3 LMBR1L SUGP2 CXCR3 ASIC4 GLP2R CADM4 TCEAL1 ADCYAP1R1 LTA TFIP11 ZNF510 ERGIC3 ZZEF1 WASHC4 ADO FKBP6 TEDAR
DICER1 VCX2 TBC1D19 APC2 H2AC15 RCE1 BSDC1 SLIT3 YBX2 SPIN1 GRIK5 MAU2 SIRT2 JAK3 ZNF646 BAZ2A HERC2P3 GPR50 SIRT4 GOLGA2 TP53I11 SLC11A2 TNPO2 ZNF556 PCYT1B
TSC22D3 OVOL2 RNF170 GATC LOC100131510 PKLR METTL2B CC2D1A ZNF223 PDE3A CCNT1 CCZ1 SLC1A7 HIVEP1 PRRG2 PPIA FLT3LG GPR157 NACA LTB4R2 ARPIN PCDHGA9 FRMD4B SIX5 ZNF224
MRTFA IQCC DPM1 DSTYK FZD7 GIP ITPKC ATP6V1G2 SIK2 ERP44 ZKSCAN4 RGS6 CCDC186 MED31 GOLGA1 CACNA1G INKA2 HMGCR ALOXE3 BTNL3 BRF1 CCDC40 TEX13A SERGEF ERBB3

Down-regulated or lower (300):
AARS1, ABCB4, ABCE1, ABTB2, ADAM18, ADAM22, ADAM5, ADISSP, ANGPT4, ANTKMT, ARHGDIG, ARHGEF38, ART1, ATAD3A, ATAD5, ATF7IP, ATG4B, ATP2B3, ATP4A, ATP9B, AURKA, BAIAP3, BCS1L, BICDL1, BIRC5,
BMP3, BUB1, BUD31, C1orf35, CA5A, CABP5, CACYBP, CAMTA1, CAPN10, CCDC85B, CCDC87, CCHCR1, CCIN, CCNT2, CCT8, CDC25C, CDC45, CDCA3, CDCA8, CEACAM3, CEP131, CEP135, CEP152, CEP250, CHERP,
CIITA, CLASP1, CLDN11, CLN6, CNOT9, COL19A1, COLQ, CRYBG2, CRYGA, CXCR1, CYP2A7P1, DARS1, DDX18, DDX28, DERA, DGKQ, DHODH, DNAH3, DNAJC11, DOC2B, DTYMK, DVL1, DYRK1A, E2F1, E2F4,
EBNA1BP2, EEF1G, ELAC1, ELL, ENOPH1, EPO, ERN1, EXOSC2, FAM120C, FANCA, FBP2, FER1L4, FGF16, FGF22, FGF5, FLJ13224, FOXM1, FSTL4, FZR1, GAD2, GALK2, GART, GET1, GGA2, GIPR,
GIT2, GJA9, GLRX3, GNG13, GOLGA8G, GPR39, GPR4, GPR6, GRIN1, GRIN2B, GRK6, GSK3A, GUCY2F, H2AX, H3-4, HDLBP, HHIPL2, HJURP, HLA-DRB4, HMOX2, IBTK, ICMT, IER3, ILKAP, INCENP,
INTS11, IQSEC3, JPT2, KCNAB1, KCNIP2, KCNJ9, KIF2C, KIF4A, KLF17P1, KLHL25, KRT32, KRT33B, KRT35, KRTAP5-9, LGALS13, LIMD1, LMTK2, LOC100134713, LOC100287483, LOC100506162, LOC100506469, LOC157562, LOC400084, LPGAT1, LRRC3,
LRRC47, LRTM1, LY9, MAPK4, MASP2, MCM3AP, MCM3AP-AS1, MCMBP, MCPH1, MKKS, MLL4, MOGAT2, MPG, MRPL20, MSH6, MTERF4, MTMR8, MTNR1B, MUC8, MYC, MYCNOS, MYCT1, MYH15, MYO19, N4BP2L2-IT2,
NAA10, NADK, NCAPH, NCAPH2, NCS1, NDST3, NEU3, NF2, NFKB2, NGLY1, NLE1, NMT2, NOC2L, NOL9, NOP16, NOS1, NPHP4, NR2C1, NTSR1, NUBP2, NUDC, OPRM1, OR2S2, OR7A17, OR7E24,
P2RX2, PACS2, PAM16, PCDHA5, PCDHGA8, PCNP, PGM5, PIWIL2, PLA2G4C, PLA2G6, PLCB2, PLCH1, POLR1E, PPAN, PPFIA3, PPM1F, PPP1R7, PRAMEF11, PRAMEF12, PREX2, PRKAG2, PRMT2, PRMT8, PTPN12, PWP2,
PYHIN1, R3HDM1, RAD54L, RBM12B-AS1, RBM26, RFC5, RGS14, RHOT2, RMND5B, RNPS1, RPL10, RPL24, RPL30, RPLP0, RPS12, RPS2, RPS29, RPS3A, RPS4X, RPS6, RPS7, RRP1B, RRP8, RTEL1, RTF1,
SCLY, SIGLEC7, SLC19A1, SLC66A3, SLC6A20, SLCO1A2, SMYD5, SNRNP25, SPAG5, SPR, SQSTM1, SRM, SRRT, SRSF10, SSX7, STK25, STUB1, SZRD1, TADA3, TAL1, TBC1D1, TBL3, TCP10L3, TERF2IP, TEX13B,
TFDP3, THOC5, TIMELESS, TNFRSF10C, TOMM70, TOP2A, TOP3B, TPI1, TSC2, TSR3, TUB, TUBGCP2, TULP1, UBA6, USP22, VWA7, WDR4, WDR59, WHRN, WNT8B, WWP2, XKR8, YWHAH-AS1, ZC3H7B, ZNF280B
